# paclitaxel-6720

Organism: Homo sapiens
Source: Harmonizome dataset CMAP Signatures of Differentially Expressed Genes for Small Molecules
Set type: small molecule perturbation
Association: gene-small molecule associations by differential expression of gene following small molecule perturbation
Measurement: gene expression by microarray

Increased expression (96):
- INSIG1 (insulin induced gene 1)
- ADAM29 (ADAM metallopeptidase domain 29)
- IGSF6 (immunoglobulin superfamily member 6)
- ATXN7L1 (ataxin 7 like 1)
- SNTB1 (syntrophin beta 1)
- APAF1 (apoptotic peptidase activating factor 1)
- LARP7 (La ribonucleoprotein 7, transcriptional regulator)
- ERAP1 (endoplasmic reticulum aminopeptidase 1)
- OAZ3 (ornithine decarboxylase antizyme 3)
- PAOX (polyamine oxidase)
- CYTH3 (cytohesin 3)
- NTF3 (neurotrophin 3)
- PRRC2C (proline rich coiled-coil 2C)
- SAYSD1 (SAYSVFN motif domain containing 1)
- RAPGEFL1 (Rap guanine nucleotide exchange factor like 1)
- PMS2P3 (PMS1 homolog 2, mismatch repair system component pseudogene 3)
- UCP1 (uncoupling protein 1)
- A1CF (APOBEC1 complementation factor)
- EZR (ezrin)
- TRIM14 (tripartite motif containing 14)
- ACSS3 (acyl-CoA synthetase short chain family member 3)
- TRAM1 (translocation associated membrane protein 1)
- DNAI4 (dynein axonemal intermediate chain 4)
- TM6SF1 (transmembrane 6 superfamily member 1)
- RPL14 (ribosomal protein L14)
- CD58 (CD58 molecule)
- HSP90B1 (heat shock protein 90 beta family member 1)
- MCTP2 (multiple C2 and transmembrane domain containing 2)
- RPS6KB1 (ribosomal protein S6 kinase B1)
- TM2D1 (TM2 domain containing 1)
- NPEPPS (aminopeptidase puromycin sensitive)
- ZFP30 (ZFP30 zinc finger protein)
- CLCC1 (chloride channel CLIC like 1)
- CCZ1 (CCZ1 vacuolar protein trafficking and biogenesis associated)
- KRT10 (keratin 10)
- STK17A (serine/threonine kinase 17a)
- DLX2 (distal-less homeobox 2)
- LDB1 (LIM domain binding 1)
- RPL38 (ribosomal protein L38)
- SELENOP (selenoprotein P)
- RPL10 (ribosomal protein L10)
- GPR22 (G protein-coupled receptor 22)
- IFT74 (intraflagellar transport 74)
- CEP290 (centrosomal protein 290)
- DLX4 (distal-less homeobox 4)
- MFAP3L (microfibril associated protein 3 like)
- RPL27A (ribosomal protein L27a)
- CTNS (cystinosin, lysosomal cystine transporter)
- RPS11 (ribosomal protein S11)
- SAP30 (Sin3A associated protein 30)
- NOP16 (NOP16 nucleolar protein)
- PCNX1 (pecanex 1)
- KLK13 (kallikrein related peptidase 13)
- TGFB2 (transforming growth factor beta 2)
- NUCKS1 (nuclear casein kinase and cyclin dependent kinase substrate 1)
- PLAGL1 (PLAG1 like zinc finger 1)
- TENT5C (terminal nucleotidyltransferase 5C)
- UBE2I (ubiquitin conjugating enzyme E2 I)
- LRRC15 (leucine rich repeat containing 15)
- DNAJC24 (DnaJ heat shock protein family (Hsp40) member C24)
- TBXA2R (thromboxane A2 receptor)
- PKP4 (plakophilin 4)
- SCML2 (Scm polycomb group protein like 2)
- PDE10A (phosphodiesterase 10A)
- CDKL1 (cyclin dependent kinase like 1)
- TMPRSS4 (transmembrane serine protease 4)
- CALD1 (caldesmon 1)
- MINAR1 (membrane integral NOTCH2 associated receptor 1)
- KDELR3 (KDEL endoplasmic reticulum protein retention receptor 3)
- TMCO6 (transmembrane and coiled-coil domains 6)
- TFPI (tissue factor pathway inhibitor)
- CDKN1C (cyclin dependent kinase inhibitor 1C)
- KRIT1 (KRIT1 ankyrin repeat containing)
- TWIST1 (twist family bHLH transcription factor 1)
- GUK1 (guanylate kinase 1)
- APC (APC regulator of Wnt signaling pathway)
- PIP (prolactin induced protein)
- AURKA (aurora kinase A)
- EEF1D (eukaryotic translation elongation factor 1 delta)
- CISH (cytokine inducible SH2 containing protein)
- MRPL52 (mitochondrial ribosomal protein L52)
- VWA5A (von Willebrand factor A domain containing 5A)
- RPLP2 (ribosomal protein lateral stalk subunit P2)
- PDPR (pyruvate dehydrogenase phosphatase regulatory subunit)
- TFG (trafficking from ER to golgi regulator)
- LCOR (ligand dependent nuclear receptor corepressor)
- CRYBG2 (crystallin beta-gamma domain containing 2)
- MAGEA5P (MAGE family member A5, pseudogene)
- ANKRD12 (ankyrin repeat domain 12)
- CRMP1 (collapsin response mediator protein 1)
- RPE65 (retinoid isomerohydrolase RPE65)
- AGFG1 (ArfGAP with FG repeats 1)
- MAN1A2 (mannosidase alpha class 1A member 2)
- COBL (cordon-bleu WH2 repeat protein)
- H2AX (H2A.X variant histone)
- ZNF500 (zinc finger protein 500)

Decreased expression (100):
- ABHD17B (abhydrolase domain containing 17B, depalmitoylase)
- ADAM15 (ADAM metallopeptidase domain 15)
- AKIP1 (A-kinase interacting protein 1)
- ANKFY1 (ankyrin repeat and FYVE domain containing 1)
- APOBEC3C (apolipoprotein B mRNA editing enzyme catalytic subunit 3C)
- ARHGDIB (Rho GDP dissociation inhibitor beta)
- BCAS3 (BCAS3 microtubule associated cell migration factor)
- BDH1 (3-hydroxybutyrate dehydrogenase 1)
- CA5BP1 (carbonic anhydrase 5B pseudogene 1)
- CAMTA2 (calmodulin binding transcription activator 2)
- CARHSP1 (calcium regulated heat stable protein 1)
- CD70 (CD70 molecule)
- CEP131 (centrosomal protein 131)
- CHST11 (carbohydrate sulfotransferase 11)
- CLDN14 (claudin 14)
- CLDN4 (claudin 4)
- CORO1A (coronin 1A)
- CPSF7 (cleavage and polyadenylation specific factor 7)
- CRABP2 (cellular retinoic acid binding protein 2)
- CUEDC1 (CUE domain containing 1)
- DDA1 (DET1 and DDB1 associated 1)
- DDB2 (damage specific DNA binding protein 2)
- DEAF1 (DEAF1 transcription factor)
- DNAL4 (dynein axonemal light chain 4)
- DRAP1 (DR1 associated protein 1)
- EEF1A2 (eukaryotic translation elongation factor 1 alpha 2)
- EMP3 (epithelial membrane protein 3 (MAM blood group))
- FBXL6 (F-box and leucine rich repeat protein 6)
- FCGRT (Fc gamma receptor and transporter)
- FKBP5 (FKBP prolyl isomerase 5)
- FNTB (farnesyltransferase, CAAX box, subunit beta)
- GAMT (guanidinoacetate N-methyltransferase)
- GCHFR (GTP cyclohydrolase I feedback regulator)
- GINS4 (GINS complex subunit 4)
- GPR176 (G protein-coupled receptor 176)
- GYS1 (glycogen synthase 1)
- H2AC25 (H2A clustered histone 25)
- H2BC12L (H2B clustered histone 12 like)
- HDAC5 (histone deacetylase 5)
- HOXA4 (homeobox A4)
- HYAL2 (hyaluronidase 2)
- ID1 (inhibitor of DNA binding 1)
- IGFBP4 (insulin like growth factor binding protein 4)
- IGFBP6 (insulin like growth factor binding protein 6)
- IL4R (interleukin 4 receptor)
- KCNN4 (potassium calcium-activated channel subfamily N member 4)
- KDELR1 (KDEL endoplasmic reticulum protein retention receptor 1)
- KPNA5 (karyopherin subunit alpha 5)
- KRT15 (keratin 15)
- KRT19 (keratin 19)
- KRT8P12 (keratin 8 pseudogene 12)
- LRRC61 (leucine rich repeat containing 61)
- LSM7 (LSM7 homolog, U6 small nuclear RNA and mRNA degradation associated)
- LY6E (lymphocyte antigen 6 family member E)
- MBTPS1 (membrane bound transcription factor peptidase, site 1)
- MED24 (mediator complex subunit 24)
- METTL25B (methyltransferase like 25B)
- MGAT4B (alpha-1,3-mannosyl-glycoprotein 4-beta-N-acetylglucosaminyltransferase B)
- MYL5 (myosin light chain 5)
- MYL9 (myosin light chain 9)
- NABP2 (nucleic acid binding protein 2)
- NEDD8 (NEDD8 ubiquitin like modifier)
- NRGN (neurogranin)
- PES1 (pescadillo ribosomal biogenesis factor 1)
- PFN1 (profilin 1)
- PGAP6 (post-GPI attachment to proteins 6)
- PKM (pyruvate kinase M1/2)
- PKN1 (protein kinase N1)
- PLCB3 (phospholipase C beta 3)
- PLEKHO1 (pleckstrin homology domain containing O1)
- POLA1 (DNA polymerase alpha 1, catalytic subunit)
- POLM (DNA polymerase mu)
- POLR2F (RNA polymerase II, I and III subunit F)
- PPP2R1A (protein phosphatase 2 scaffold subunit Aalpha)
- QTRT1 (queuine tRNA-ribosyltransferase catalytic subunit 1)
- RNF113A (ring finger protein 113A)
- RNF19A (ring finger protein 19A, RBR E3 ubiquitin protein ligase)
- RPL11 (ribosomal protein L11)
- RPP25 (ribonuclease P/MRP subunit p25)
- RRP9 (ribosomal RNA processing 9, U3 small nucleolar RNA binding protein)
- S100A4 (S100 calcium binding protein A4)
- SERPINH1 (serpin family H member 1)
- SLC26A6 (solute carrier family 26 member 6)
- SNAPC2 (small nuclear RNA activating complex polypeptide 2)
- SPAG7 (sperm associated antigen 7)
- SPTBN2 (spectrin beta, non-erythrocytic 2)
- STK16 (serine/threonine kinase 16)
- SUGCT (succinyl-CoA:glutarate-CoA transferase)
- TAB1 (TGF-beta activated kinase 1 (MAP3K7) binding protein 1)
- TBC1D17 (TBC1 domain family member 17)
- TMEM120B (transmembrane protein 120B)
- TNFSF12 (TNF superfamily member 12)
- TRAPPC2L (trafficking protein particle complex subunit 2L)
- TRPM2 (transient receptor potential cation channel subfamily M member 2)
- UBA1 (ubiquitin like modifier activating enzyme 1)
- UBTF (upstream binding transcription factor)
- ULBP2 (UL16 binding protein 2)
- UQCR10 (ubiquinol-cytochrome c reductase, complex III subunit X)
- USP5 (ubiquitin specific peptidase 5)
- ZNF408 (zinc finger protein 408)
